Gene set: BRD-K94832621_-666_HEPG2_6.0_h_10.0_um
Species: Homo sapiens
Database: Harmonizome dataset LINCS L1000 CMAP Signatures of Differentially Expressed Genes for Small Molecules
Set type: small molecule perturbation
Association: gene-small molecule associations by differential expression of gene following small molecule perturbation
Measurement: gene expression by L1000 assay

Increased expression (31):
- 1060P11.3
- BACE2 (beta-secretase 2)
- CA12 (carbonic anhydrase 12)
- CFB (complement factor B)
- CHI3L1 (chitinase 3 like 1)
- COL3A1 (collagen type III alpha 1 chain)
- CRABP1 (cellular retinoic acid binding protein 1)
- CRABP2 (cellular retinoic acid binding protein 2)
- DENND1B (DENN domain containing 1B)
- FDFT1 (farnesyl-diphosphate farnesyltransferase 1)
- GALNT6 (polypeptide N-acetylgalactosaminyltransferase 6)
- HMGCS1 (3-hydroxy-3-methylglutaryl-CoA synthase 1)
- KCTD12 (potassium channel tetramerization domain containing 12)
- LDLR (low density lipoprotein receptor)
- MME (membrane metalloendopeptidase)
- MTUS1 (microtubule associated scaffold protein 1)
- NEB (nebulin)
- PEG3 (paternally expressed 3)
- PPP2R5E (protein phosphatase 2 regulatory subunit B'epsilon)
- PTPRE (protein tyrosine phosphatase receptor type E)
- SCD (stearoyl-CoA desaturase)
- SELENBP1 (selenium binding protein 1)
- SERPINF1 (serpin family F member 1)
- SQLE (squalene epoxidase)
- TCF7L2 (transcription factor 7 like 2)
- TIMM22 (translocase of inner mitochondrial membrane 22)
- TMCC1 (transmembrane and coiled-coil domain family 1)
- TWIST1 (twist family bHLH transcription factor 1)
- WNT5A (Wnt family member 5A)
- XAF1 (XIAP associated factor 1)
- ZNF91 (zinc finger protein 91)

Decreased expression (36):
ACTN1, ADAM10, ADIRF, AKAP12, AQP3, CALD1, CCN1, CCN2, CD59, CLIC4, CRISP3, CXCL12, FERMT2, FHL1, GREM1, HBB, ID1, IER3, IGFBP4, MAGEA3, MAP3K5, MAP7, NNMT, NPY, PCOLCE2,
PCSK1, S100P, SERPINI1, SLC27A2, SORBS1, SORD, STOM, TCIM, TGFBR2, TMEM47, TOB1
